# AD-29-MQ00_1uM

Organism: Homo sapiens
Source: Harmonizome dataset NIBR DRUG-seq U2OS MoA Box Gene Expression Profiles
Set type: drug perturbation
Association: gene-drug perturbation associations by differential expression of gene following drug perturbation
Measurement: gene expression by RNA-seq

Dose=1uM, (2S)-4-amino-2-[[2-chloro-4-[1-(3-hydroxyphenyl)ethylcarbamoyl]benzoyl]amino]-4-oxobutanoic acid (Novartis, 9932599)

Increased expression (10):
- APRT (adenine phosphoribosyltransferase)
- TIMM8B (translocase of inner mitochondrial membrane 8 homolog B)
- CSNK2B (casein kinase 2 beta)
- KRT81 (keratin 81)
- RPL18A (ribosomal protein L18a)
- HSPB1 (heat shock protein family B (small) member 1)
- CST3 (cystatin C)
- RPS18 (ribosomal protein S18)
- RPS5 (ribosomal protein S5)
- LGALS1 (galectin 1)

Decreased expression (5):
NUFIP2, DPEP2, MED14, ASAP1, YBX3

Link: https://pubchem.ncbi.nlm.nih.gov/compound/9932599
